Gene set: CPC020 VCAP 6H-BRD-A94793051-10.0
Species: Homo sapiens
Database: Enrichr library LINCS L1000 Chem Pert
Set type: genes differentially expressed after treatment with a drug or compound
Resource: https://clue.io/

Up-regulated or higher (74):
ANGPT2, TRAPPC6A, CREB3L1, AMDHD2, RGS5, TIPARP, REX1BD, BAG4, ADH5, RETREG2, ITGA2B, GSTZ1, ARHGAP28, PUDP, CDV3, ACVRL1, LGI1, ARHGAP35, ARHGEF3, FZD1, ATG9A, CYP2D6, AAGAB, GPR161, FOXF1,
PTPN12, PLS1, ARFIP1, DAP, REG1CP, CA12, MARS1, PPARG, SLC25A14, SORBS3, ATP2C1, HEXA, FRMD8, ICAM1, CACNB1, APBB2, FRZB, ZNF586, PTK2B, ACVR2B, EVA1B, HLF, PSMD9, ATXN7L1, RNF34,
CFH, DDIT4, BBX, EZH1, PMM2, ATF7IP, GAR1, USP14, CHD7, MNAT1, ATP11B, IFNA2, HEATR1, LSM14A, RASGRF1, ME2, PLP2, DYNLL1, ARPP19, MYOZ2, GLP1R, C5, INVS, ARID5B

Down-regulated or lower (73):
- AKT1 (AKT serine/threonine kinase 1)
- ANK1 (ankyrin 1)
- AP1S1 (adaptor related protein complex 1 subunit sigma 1)
- ARL4A (ARF like GTPase 4A)
- ARSD (arylsulfatase D)
- ATG12 (autophagy related 12)
- ATP8B2 (ATPase phospholipid transporting 8B2)
- BNC2 (basonuclin zinc finger protein 2)
- CASK (calcium/calmodulin dependent serine protein kinase)
- CBLL1 (Cbl proto-oncogene like 1)
- CDKN2D (cyclin dependent kinase inhibitor 2D)
- CHRNA3 (cholinergic receptor nicotinic alpha 3 subunit)
- CMAHP (cytidine monophospho-N-acetylneuraminic acid hydroxylase, pseudogene)
- COCH (cochlin)
- CPNE6 (copine 6)
- CPOX (coproporphyrinogen oxidase)
- DDR2 (discoidin domain receptor tyrosine kinase 2)
- DVL1 (dishevelled segment polarity protein 1)
- EFCAB11 (EF-hand calcium binding domain 11)
- EIF1 (eukaryotic translation initiation factor 1)
- ELAVL2 (ELAV like RNA binding protein 2)
- EPS8L2 (EPS8 signaling adaptor L2)
- FBXO9 (F-box protein 9)
- FGFR3 (fibroblast growth factor receptor 3)
- FTSJ1 (FtsJ RNA 2'-O-methyltransferase 1)
- FXYD7 (FXYD domain containing ion transport regulator 7)
- GM2A (ganglioside GM2 activator)
- GYS1 (glycogen synthase 1)
- HLA-DRA (major histocompatibility complex, class II, DR alpha)
- IFRD1 (interferon related developmental regulator 1)
- IL15 (interleukin 15)
- IL27RA (interleukin 27 receptor subunit alpha)
- INPP5B (inositol polyphosphate-5-phosphatase B)
- IQCH (IQ motif containing H)
- ITGB2 (integrin subunit beta 2)
- ITPR1 (inositol 1,4,5-trisphosphate receptor type 1)
- KERA (keratocan)
- LEPR (leptin receptor)
- LHX1 (LIM homeobox 1)
- MARF1 (meiosis regulator and mRNA stability factor 1)
- MSX1 (msh homeobox 1)
- MTERF3 (mitochondrial transcription termination factor 3)
- MVB12B (multivesicular body subunit 12B)
- NAV2 (neuron navigator 2)
- NPAS2 (neuronal PAS domain protein 2)
- NPR2 (natriuretic peptide receptor 2)
- NR4A1 (nuclear receptor subfamily 4 group A member 1)
- NUP133 (nucleoporin 133)
- PAH (phenylalanine hydroxylase)
- PATJ (PATJ crumbs cell polarity complex component)
- PID1 (phosphotyrosine interaction domain containing 1)
- PLEKHH3 (pleckstrin homology, MyTH4 and FERM domain containing H3)
- PPIB (peptidylprolyl isomerase B)
- PPID (peptidylprolyl isomerase D)
- PPP1CA (protein phosphatase 1 catalytic subunit alpha)
- PRR14 (proline rich 14)
- PSMG1 (proteasome assembly chaperone 1)
- PTPN13 (protein tyrosine phosphatase non-receptor type 13)
- PTPRC (protein tyrosine phosphatase receptor type C)
- RBM6 (RNA binding motif protein 6)
- REEP5 (receptor accessory protein 5)
- RGS10 (regulator of G protein signaling 10)
- SHB (SH2 domain containing adaptor protein B)
- SKIC2 (SKI2 subunit of superkiller complex)
- SMNDC1 (survival motor neuron domain containing 1)
- SPAG7 (sperm associated antigen 7)
- SPICE1 (spindle and centriole associated protein 1)
- TAF6 (TATA-box binding protein associated factor 6)
- TGM1 (transglutaminase 1)
- UCP3 (uncoupling protein 3)
- WASHC3 (WASH complex subunit 3)
- YRDC (yrdC N6-threonylcarbamoyltransferase domain containing)
- ZNF148 (zinc finger protein 148)
